Organism: Homo sapiens
Source: Harmonizome dataset Carcinogenome Chemical Perturbation Carcinogenicity Signatures
Set type: small molecule perturbation
Association: gene-small molecule perturbation associations by differential expression of gene following small molecule perturbation
Measurement: gene expression by L1000 assay

Increased expression (4):
INPP4B, HOXA10, PRKCH, CRTAP

Decreased expression (3):
S100P KDM3A CASP7

Gene set: CRCGN015_HEPG2_48H:M05
dimethyl hydrogen phosphite 33.43 um perturbation at 48 h in HEPG2 (Carcinogenome)
